Organism: Homo sapiens
Source: Harmonizome dataset GEO Signatures of Differentially Expressed Genes for Kinase Perturbations
Set type: kinase perturbation
Association: gene-kinase associations by differential expression of gene following perturbation of kinase
Measurement: gene expression by microarray

Increased expression (300):
GAPDH, CHORDC1, FAM53A, ANXA5, KATNA1, GSK3B, ENPP5, SURF2, RAB6A, ITPK1, MACROH2A1, SHROOM3, PSMD1, CCDC181, GPATCH11, DBP, ALDOA, EIF3F, EPHX1, VCF1, TEX264, JUN, KHDRBS1, CDC42EP2, RPS12,
DHX38, EIF3G, TOMM40L, BRIX1, OGFR, FNTB, GTF2H3, PRMT5, CHMP7, CMTR1, B3GNT1, EMD, PPP2CA, ASAH1, WDR43, PAK4, APEH, KLF5, PRMT1, TMED4, AGRN, MIER2, EGLN1, GTF2E1, PPME1,
SNX17, PTBP1, RNF135, RNF114, PPP2CB, RPS14, PAPSS1, HHEX, ENPP4, COA8, LMO7, EEF1G, RNF181, HSPB8, RBM28, FBXW5, DDX47, TPI1, EIF4H, IDH3G, COPS4, CEP85, ZDHHC8, RSAD1, UBOX5,
DUS4L, SRSF7, APPBP2, UTP23, HSPA9, MAPK1, TMBIM4, MPV17, TUT7, GOLIM4, EEF2, CD47, EIF5, STAT3, LEMD2, ALG14, HYAL2, SCCPDH, PTTG1IP, SZRD1, PLAGL2, SLX9, MVP, GSDMD, PFKL,
IL13RA1, AGFG1, GRINA, SLC45A4, ADNP, CDAN1, HNRNPH1, BAG3, CACUL1, FEM1B, CASP7, SNX6, ARL6IP4, GTF3A, KLHDC10, TSR3, PLIN2, DHPS, DTWD1, SLC6A6, KLHL9, RANBP3, CAMLG, POLI, CTPS1,
SCAMP1, FHIP2A, RYK, OGFOD3, UPK3BL1, PPP1CA, DAP3, PRKD2, TSPAN5, GNB1, MLF2, VASN, SMARCB1, RPN2, UBE2E2, HNRNPA0, HDHD2, RARS1, LY6E, G3BP1, VPS37B, COQ6, OS9, GRHPR, PALS2,
FAM222B, DPCD, TFG, EIF3D, ZSCAN12, DYNC2I2, CUEDC2, CLIC4, STX7, RUVBL2, PGAM5, DAG1, ARL6IP5, DTX3L, RSL1D1, NRBF2, IDO1, TDRD7, CSDE1, LGALS3, TXNL4B, SLC25A28, GNA11, RIOX1, TULP2,
NUB1, HS2ST1, PPP1R8, AP1AR, XBP1, PIK3IP1, LZTS2, CCND1, SIGMAR1, TBC1D20, FBLIM1, WARS1, MIF, C1orf198, ACTN1, TOM1L1, AS3MT, SLC48A1, GLUD1, SBNO1, CD81, QSOX2, HELZ2, EDC4, HNF1B,
NDFIP1, AKT3, DCAF15, FN1, ITPRIPL2, RRAGC, UTP25, NAXD, CDCA7, EMP2, GNL1, CEP19, SMIM19, CCNY, GGNBP2, SRSF9, KARS1, EIF1AD, UCK2, CCS, GPHN, IRF2BP1, GNPAT, FST, EMC10,
VEGFB, PIP4P2, MFGE8, UPF3A, NGDN, NRDC, RHBDF1, SUDS3, FBRS, TMBIM6, RNF25, GABARAPL1, PEDS1, TAPBP, MTBP, ACYP2, SLC75A1, TFB2M, DLG5, MTA1, CHAF1B, LXN, NICN1, NUP43, DPAGT1,
SNX24, TEAD4, ERCC3, STAMBPL1, CDH13, ISG20, TUT1, GARS1, PNPLA2, POLR1E, GPI, ATAD3A, NCBP3, GPR108, MMP11, OAS2, WHAMM, DESI1, OXA1L, LDHA, TYMP, TAGLN2, NELFE, CALR, RRP15,
ST3GAL6, FAM162A, ZNF746, ERGIC3, PIAS1, SMPDL3B, TMEM184B, ATP6AP2, SIRT2, QRSL1, PDIA3, SIL1, LMCD1, IFI35, PPRC1, DUSP10, NSA2, CDK4, PEX11B, POLD3, PTRH1, DNAJB2, EIF2AK2, RAVER1, PTHLH

Decreased expression (300):
BAD, MRC1, ACLY, ATG5, PIP4K2A, COA4, SKAP2, NCEH1, EEF1AKMT1, SIRT7, CDK16, MAP2K3, UQCRHL, ATP5MC3, RALB, SSR4, EIF4A1, PLPP5, SH3TC1, SSRP1, ACP2, DUSP19, MMP9, UQCR11, LAMTOR1,
ELOA, MRPL33, ZNF18, MATR3, MRPS35, SELENOS, NSUN4, COX6A1, PSENEN, TRAPPC1, MRPS6, ERP29, ATP6V1E1, UQCR10, ELP3, RAB24, COX4I1, MAPK3, MICAL1, SREBF2, RPS10, ZSWIM7, NUP85, ATP5PD, CAP1,
TMEM141, ENPP1, INTS9, RNASEH2B, CYP27A1, ORC5, POLR2F, PRELID3B, MS4A6A, P2RY13, TMEM14C, RPS24, RGL2, SEC61G, TMED3, ARRB2, NUDT16, PANK2, NPEPL1, LSM5, GINS4, MRPL37, CST3, HIGD2A, RBFA,
TMEM86A, RBMX, DEPDC1B, TMEM234, SENP2, THOP1, DEF6, MRPS27, MPV17L2, NDUFB6, SDF2, MRPS24, NDUFV2, COTL1, COPS9, SSR2, DPY30, LGALS1, VPS4A, BUB1B, SEC11A, MRPS28, RPS4Y1, SCRT1, NT5DC2,
MAN2A1, RPS27L, UQCRC1, SGPL1, MRPS33, GABARAP, H2AC21, ATP13A2, COMMD3, NDUFA1, CD276, ATP5MF, RPS15, CTSK, RPS16, CTC1, JAG2, TMEM97, GMIP, HMGCL, WDR83OS, NDUFB8, STX5, PPP2R5D, TIMM8B,
C2orf76, P2RY6, COLGALT1, H2AZ2, MCRIP2, ADGRE5, TRIAP1, PIGQ, ABCB8, DPEP2, SS18L2, AP3D1, LAMTOR2, PIAS3, NDUFS7, TMEM11, HYPK, YEATS4, PCBD2, NENF, GCHFR, SART3, TGFBI, WNT4, TMEM268,
GPR65, RAB31, TFIP11, GNA13, ATP5MC2, NUDT1, TRIM27, GINS1, ETV4, NTN5, S100A13, TMEM179B, DMAC2, TMEM160, ITFG2, STIP1, PFDN5, PPP1R35, ZNF705A, GADD45G, COPG1, RPL19, AP4S1, PTK2, DNMT1,
ANKFY1, FCSK, MCM2, DPM3, NDUFB3, THOC5, TMEM87B, APOBEC1, CAD, H2AC14, APOE, DTNBP1, SPCS1, HEBP1, NDUFA13, SLC8B1, TIMM10B, ADISSP, SLC35H1, LAMTOR4, MRPS21, JUNB, SEC61B, NEU1, FAM234A,
RAB8B, LSM3, PPP1R18, EIF2S3, SENP3, SVBP, PLCL2, GART, MFSD1, PALD1, DDX49, MRPL54, C1QC, CSF1R, SRRT, ZFP36, HSD3B7, TMEM63A, TAGLN, AIMP1, LSM10, ZNRD2, NDUFS8, RGS10, RAB8A,
DTYMK, NDST2, CCL2, ETV5, POLD1, SMAP2, RFC1, PRRG2, AP1B1, ARPC1B, NCAPH, H2AC11, STAB1, ATP6V1B2, SF3B2, PRICKLE1, NADK, EFL1, CHCHD1, TPRA1, TUBGCP2, ISCU, FCGRT, BDH2, BCKDK,
HLX, CLCN7, ACY1, DMAC1, NTAN1, NAXE, S100A1, NME1, LGMN, TBCB, CKAP5, COX15, NUDT4, IRAG2, EIF4G1, PTS, FKBP11, SCYL1, FMC1, DNAJC15, BLOC1S1, SETD6, NME3, TCN2, ARL8B,
BBLN, BLVRB, CERS5, SLC25A25, FKBP10, MEDAG, NDUFA9, PACRG, GNB2, GRIPAP1, PIEZO1, RPS26, MAPK14, ATP6V1B1, MRPS26, H2AC8, CLUH, TGFB1, NDUFAF4, JTB, DCTPP1, LETMD1, TEN1, POLB, DUSP14

Set: CSF1R_druginhibition_195_GSE57686
Study: GSE57686
Link: http://www.ncbi.nlm.nih.gov/geo/query/acc.cgi?acc=GSE57686
